Organism: Homo sapiens
Source: Harmonizome dataset LINCS L1000 CMAP Chemical Perturbation Consensus Signatures
Set type: small molecule perturbation
Association: gene-small molecule associations by differential expression of gene following small molecule perturbation
Measurement: gene expression by L1000 assay

Increased expression (218):
TIMP1, ZNF611, ZNF665, ZNF23, TNR, PHACTR4, SYNC, ZNF721, ALPK1, SH3TC2, DIS3, PRPSAP1, DNAJC16, GTF2H3, PSG4, SCAF8, PODNL1, LRRC37A3, OGFOD1, RBM26, ADAT1, SCIN, POLR1B, DCPH1, ATP8B1,
ZNF160, TRIM10, PDPR, HOXB6, UBQLN4, PGS1, ZNF587, KDM5D, TRIM22, CASP6, ARSJ, PARVA, CEP170, SLC4A1AP, BAZ1A, BRD7, DAPP1, ZNF44, MTCL1, CSN3, DDX52, GOLIM4, RBBP4, TAOK1, LRRC41,
PRKY, ADAM17, MED1, NTF3, FGF5, ATR, STEAP3, SS18, PSG6, PSG5, MAPK9, TRAPPC12, TNIP3, LAMA4, NDNF, RND3, FBXW12, HNRNPA3, RALGPS2, NFASC, RMND1, CARTPT, HOXB7, DIP2A, RET,
IKBKB, MFSD11, FN3KRP, SNORA21, HAUS2, PRPF40A, PSG9, GNL3L, EHD3, DNMT1, ACKR4, GP2, ARHGAP24, ZKSCAN1, MECOM, NUP42, YTHDF2, ZNF702P, RFWD3, DOP1B, WNT2B, CXCR4, INPP5D, RHOBTB3, DNAH2,
IGFBP7, SRPX2, ERO1A, ZNF354A, ZMYND8, ZFY, HNRNPH1, VSTM4, KMT5A, FAIM, NEBL, LPP, YEATS2, OXLD1, ATRX, ZSCAN9, PSG1, EIF4ENIF1, SMAGP, OR52A1, ME1, SNX19, C6, ZNF136, DDX3Y,
PTPN9, P2RX7, CNOT6, PTHLH, ACTA2, RASL12, DENND2D, RHOBTB1, DNAJC17, GDF10, TASOR, ANO1, CYBC1, ZNF12, TASL, TRMT13, NOL10, GALNT7, PNN, FGF23, CACNA1D, SPN, CCDC30, LIMS1, PEF1,
AHR, PRICKLE3, COL4A3, ADH7, ZNF426, FZD6, ZNF701, ZNF343, RFNG, OR2C1, ECT2, CCDC68, GNAT2, NUP43, DCHS2, DCAF10, POU4F1, CFLAR, XRCC2, PTPN6, MRPS15, SART1, TP53, COG4, DPY19L1,
IGFBP6, TOPBP1, CARMIL1, IFI16, HNRNPAB, ZNF232, MED12, REV3L, CBX8, HSF2BP, DDX19A, AKAP1, SENP3, PHYH, PRCC, F8, KCNA1, ATG10, EDEM2, CA1, CUL4A, MAP3K5, CBX1, SPG7, NEK1,
NDUFAF3, PCDHGA1, HOXB9, DYM, RUFY3, MAPK13, LOC730101, SUGP1, PHC3, PARP1, FRMD8, HEMK2, ZNF271P, HSD17B3, SCAF11, ARID1A, WNT5A, RNPEP

Decreased expression (308):
TRIM17, XIC, AGAP2, GPRC5C, KCTD5, FBRS, PSD, SSBP2, CPVL, NECAB2, SEMA6C, IGSF1, FCER1G, FAM110D, NR4A3, PRUNE1, SLC39A1, EPHA4, OXSR1, MCOLN1, TCF15, SCAPER, GPR162, GDF2, PTCRA,
ZNF331, CD160, MATK, IGHMBP2, ATG2A, SCN2B, SIDT2, RGS2, LIN7A, MED27, HDC, CASP9, MCUB, NNAT, PHYHIP, DPF1, LTK, CAMKV, PDGFD, BMAL1, PPP2R5D, ADGRE5, TBX21, RXRA, COX7A2L,
IFI30, LGALS8, SIK3, PDS5B, MAGEL2, SLC11A2, EVL, NAP1L3, KLRC3, BCL2A1, MYOG, GDAP1L1, ZNF646, MYL1, KCNJ4, HPCAL4, ELAVL3, GPR65, SLC9A1, BBLN, FASLG, ITGB2, GRIK5, ATP6V1A, RABGAP1L,
PAIP2B, EGOT, CYP46A1, SYNGR3, TMED3, ATP8A1, GNA12, NHLH1, AP3S1, TIMM22, BCL11B, MSRB1, TMEM184B, MICU1, ASMT, HS2ST1, NRGN, GGA1, SLC2A8, LPAR4, KLRK1, HOOK2, STXBP1, LYPD3, RHAG,
VRTN, CD8A, DLG4, NCAN, MTCH1, GPRASP1, SLC29A1, SNAPC2, H2BC13, KIF20B, COCH, IQGAP2, SST, PLPPR2, GIT1, MYL10, NOX5, CCDC106, CTSW, CDK5R1, CHKA, CENPO, EPN1, CLC, ZER1,
TMEM59L, CREM, DOLPP1, NLGN3, MYO16, MBNL3, CNNM4, OSGIN1, HMX1, NKG7, ST3GAL5, SULT4A1, C1orf115, SERF2, HIC2, DTX3, SLC12A5, ALKBH1, DYNC2H1, DUSP8, ZMIZ2, PRG2, SLC30A3, PAK3, ATP2B1,
DPP6, SNRPB, BOK, ATP6V0A1, EHD1, C2CD2L, TESK2, PHF1, GLB1L2, CHN2, RPS28, PITX3, FNDC4, AASS, LYPD1, MVD, VCAM1, EDA, PPP2R2B, CCL27, FCN1, SAT1, MEPE, DGKD, IQCC,
PLCH2, COL4A5, SSX3, MYT1L, KIR2DS4, RND1, SEMA4C, WHRN, HOXC10, FKBP6, SETD1A, GP1BB, FOXO4, PKIA, ITPKA, CD6, CYB5R1, SLC25A17, TENM3, P2RY10, ANKRD28, RPL27, TAC3, NCAPH2, GZMH,
GNG3, CRHR1, TMEM121, GNLY, RAB33B, NR3C1, RPL34, PMEL, BSN, CLDN16, CDH15, PIK3C2B, ZNF556, MMD, PCBP3, EIF4EBP2, TYROBP, CPA2, MNX1, TZMP1, KIF21B, CCSER2, EGR4, DGCR5, KCNQ1DN,
KCNMB2, ZNF552, ARPC5L, MAPKBP1, MRPL36, AGRN, PPBP, ZNF444, TMEM38B, KLRD1, SNCA, CRLF1, APBA2, GRM3, DEXI, GALNT3, ECE2, INPP5A, SNPH, AFP, COG5, AKAP13, CORO7, TNFSF9, AGPAT4,
MOSPD3, SLC9A5, CLDN6, SYT5, CLSTN3, EPM2A, SELPLG, PINLYP, N4BP3, MAD2L1BP, SH3GL3, CCL5, RNF5, SLC18A3, ACBD4, RALGPS1, POF1B, SEC11A, INHA, CTSV, TRIM37, ATP11B, CELF3, PDE1B, PTPRN,
NUBP2, TRAPPC4, SETD2, PDE5A, NUDT4, EML3, ZNF37BP, NSMF, ITGA2B, JOSD1, GPR135, HTR6, NPC2, IL10RA, PTPRS, FXYD7, SYT1, AIRE, MAGED1, ATP5MG, RASAL1, CD300A, AKR1A1, MINDY1, ATP6V0B,
DGCR11, IP6K1, PABPC3, STRAP, WNT10B, ARHGEF9, ATP5F1E, REEP2

Gene set: BRD-K75807957
